Gene list: Etv Target Alveolar Ii GSE80102 1
Species: Mus musculus
Database: Enrichr library RNAseq Automatic GEO Signatures Mouse
Study: GSE80102
Set type: genes differentially expressed between conditions of a GEO RNA-seq study

Up-regulated or higher (250):
9930012K11Rik AA986860 Abca14 Abhd17c Ablim3 Acadm Ago4 Ahnak Ahnak2 Als2cl Ano1 Anxa11 Anxa2 Anxa4 Apbb1 Apmap Areg Arrb1 B3gnt7 B4galt1 Bend5 Bhlhe40 Bmp3 Bok Cacna1h
Cadm4 Calm1 Camkk1 Castor2 Cavin3 Cd59a Cdh1 Cdkn1c Celf5 Cemip2 Chdh Chst15 Ckmt1 Clcf1 Clcn5 Clec16a Clic3 Clic5 Cmbl Cntfr Col6a1 Col6a2 Commd2 Coq3 Cpeb1
Crym Ctbs Ctxnd1 Cyp2s1 D5Ertd579e Ddr1 Dpep2 Dpy19l1 Dynlt1b Ece1 Efcab7 Egr1 Emp2 Entpd5 Entrep1 Eomes Ephb3 Ets2 Eva1a Fads3 Fam174b Fam25a Fbxo32 Fgf1 Fhl1
Fos Foxq1 Fxyd4 Fxyd6 Gdpd5 Gjb4 Gls Gm16072 Gpatch2l Gprc5a Gsn Habp4 Hbegf Hopx Hsd17b10 Hsd17b11 Hsd17b14 Hsd17b7 Ifit3b Il18r1 Inf2 Itgb6 Kcnc4 Kcnk2 Kcnn3
Mpp1 Kif5c Kifc3 Krt19 L1cam Lamb2 Large1 Las1l Ldaf1 Ldlrad4 LHFP Limk2 Liph Lmo7 Lrrc8e Lypd6b Mal Malt1 Mboat1 Metrnl Mmp11 Mnmip1 Mprip Mpzl3 Mxd1
Myb Myh14 Myof Myom3 Myzap Naaa Nabp1 Nceh1 Ncf1 Ndfip1 Ndnf Ndrg1 Ndrg2 Nebl Nectin4 Nedd9 Nmb Npc1 Nt5e Ntn4 Nudt4 Ociad2 Ocln Osbpl3 Paqr7
Parp3 Pdgfb Pdk4 Pdlim2 Pgap2 Phka2 Phyh Pkhd1 Pla2g4f Plb1 Plcd3 Plxna1 Pparg Ppl Prkar1b Prmt2 Prr5l Psapl1 Ptgr3 Ptpre Pmp22 Qsox1 Rab11fip1 Rab6b Rab7b
Radil Rasgef1a Rasl11b Rasl12 Rassf2 Rdh10 Rgs10 Rgs11 Rnf150 Rpl21-ps12 S100a1 S100a14 S100a16 S100a6 S100g Scn1b Scnn1a Scnn1b Scnn1g Sec14l3 Sema4f Serpinb12 Serpinb6b Sh2d1b1 Sh3rf2
Slc12a7 Slc1a3 Slc1a4 Slc23a2 Slc25a51 Slc2a6 Slc44a2 Slc4a4 Slc6a14 Slc7a7 Slc9a6 Slco3a1 Smim14 Smim30 Smox Snx13 Sorl1 Sparc Srgap1 St3gal5 Stard13 Stom Susd2 Synpo Sytl2
Tgm1 Timp3 Tmem181b-ps Tmem43 Tmprss2 Tmt1a Tnfrsf1b Tpcn2 Tpm2 Trpv2 Tshz1 Tspan2 Ttc9 Ubash3b Ugdh Usp2 Utp11 Vav3 Wdfy1 Wdr45 Wwtr1 Zbtb18 Zbtb7c Zfp57 Zzef1

Down-regulated or lower (248):
1810010H24Rik, A730049H05Rik, Aass, Abca3, Acacb, Ace2, Acot7, Acoxl, Adam22, Adamts1, Adamts9, Adora1, Afap1l1, Aif1l, Akap7, Aldh1a3, Anpep, Antxr1, Ap2m1-ps, Apln, Apoc1, Arg1, Arg2, Arhgef38, Arhgef7,
Atp13a4, Atp6v1c2, Atp7b, Axdnd1, Azin1, Bambi, BC030867, Bcl11b, Bcl2a1b, Bex2, Bex3, Bex4, Bhlha15, Bltp3b, Bub1, C2cd4b, C5ar2, Ca8, Camsap3, Cckar, Ccnf, Ccnjl, Cd14, Cd177, Cd38,
Cdh3, Cebpa, Cebpd, Cers6, Chi3l1, Chsy1, Cited2, Cmtm8, Col18a1, Cpsf6, Ctsc, Cxcl15, Cxcl3, Dcbld1, Dennd5a, Dgkd, Dhcr7, Dhx40, Disp2, Dlc1, Dock4, Dock9, Dpp9, Dram1, Dtx4,
E2f7, Eeig2, Lbp, Elapor1, Elf5, Elovl1, Entpd1, Epha7, Etv5, Fads2, Fasn, Fbxo5, Fchsd2, Fgfr2, Foxa1, Fras1, Frem2, Fzd4, Ggcx, Ghrl, Gkn2, Gm16867, Gm17229, Gm18901, Gm21451,
Gpc3, Gpr155, Grb14, Grb7, Gzf1, H2ac13, H3c11, H6pd, Hdc, Hes2, Hid1, Hsd11b2, Id2, Idh1, Ifi30, Inpp4b, Irs2, Itih1, Ivd, Ivl, Kcnj2, Kcnn2, Klhl29, Krt14, Krt16,
Krt17, Krt20, Krt5, Krt6a, Lamp3, Lcn2, Lifr, Limd1, Lrg1, Lrmda, Lrrk2, Lrrn3, Mab21l3, Man1a, Map9, Marchf3, Marcksl1, Mat1a, Megf6, Mindy1, Mob3b, Mrnip, Mtss1, Muc20, Muc4,
Myct1, Myh13, Mylk, Nemp1, Nmral1, Npr1, Nrp1, Nsun7, Pcdhgc3, Pde7b, Pex11a, Pf4, Pkp1, Pla2g1b, Plcb4, Podxl, Rbp4, Ppif, Ppp1r3c, Prrg4, Ptprg, Ptprn2, Ptpru, Pvr, Qpct,
Rab27a, Rapgef5, Rbpms, Reep4, Reep6, Retnla, Rfc3, Rnase4, Ros1, Ryr2, Sack1a, Sass6, Schip1, Selenop, Serpinb10, Serpinf1, Sertad4, Sftpa1, Sp5, Sftpd, Sgms1, Sh3rf1, Shank2, Shmt1, Sidt1,
Slc16a7, Slc25a37, Slc26a4, Slc26a9, Slc2a3, Slc34a2, Slc35f1, Slc39a8, Slc7a5, Slco4c1, Smbd1, Smg8, Snx25, Soat1, Socs3, Sord, Sox9, Spry1, Spry2, Spry4, Srd5a1, Srebf1, St6galnac3, St6galnac4, Stard5,
Szt2, Tceal9, Thsd1, Tlcd4, Tmem154, Tmem164, Tmem243, Tmem252, Tmem254, Tmem97, Tmtc2, Tpbg, Trf, Trpv6, Tspan11, Ttn, Vgll4, Wdr91, Zbtb38, Zcchc3, Zfp219, Zfp618, Zfp704
